Organism: Homo sapiens
Source: Enrichr library HDSigDB Human 2021
Set type: gene signatures collected for Huntington's disease research
Resource: https://www.hdinhd.org/

Genes (56):
TTR, ANGPTL3, CIPC, ETHE1, CYP2C9, SLC7A5, MPV17L, PLAT, PSTPIP2, HJV, ACLY, AHNAK, AMY2B, HTT, SMOC2, ABHD1, AMY2A, CYP2C18, AMY1C, GALNT11, HOGA1, PRSS23, RDH11, IRAG1, AMY1B,
FRAS1, LZTFL1, PIM3, CBLN3, AMY1A, SLC22A5, OGFR, SERTAD3, SULF1, ZBTB16, STMP1, GPM6A, GSTM1, CSRNP1, SLC16A6, FOS, DENND2B, NID2, HSPB1, ACSS2, SERINC2, ACSL5, DEGS1, ITGA7, USP6NL,
GSTM5, GM2A, CYP2C19, CHSY3, GAS7, PRNP

Set: Genes Changed In The Liver Of zQ175 KI Mice Vs WT GSE123657
Study: GSE123657
